Organism: Mus musculus
Source: Enrichr library TF Perturbations Followed by Expression
Set type: genes differentially expressed after knockdown, knockout, mutation or overexpression of the named gene
Resource: http://www.ncbi.nlm.nih.gov/geo/

Up-regulated or higher (304):
Abracl Acot9 Actb Actg1 ADSS Anp32b Antkmt Arhgap25 Arhgdib Arl5a Arl6ip1 Arpc3 Ass1 Atp11b Atp5f1a Atp6v1d Aven B2m Batf Birc2 Birc3 Capg Capn2 Capza1 Capza2
Casp8 Ccndbp1 Ccr6 Ccs Cd2 Cd27 Cd3d Cd48 Cd5 Cd6 Cd83 Cd96 Cdc42se2 Cdipt Chd3 Cish Clk1 Clptm1l Cnn2 Cntd1 Commd4 Coro1a Coro1b Coro2a Cox17
Cox7a2l Crip1 Crlf3 Cst7 Ctla4 Ctse Ctss Cxcr3 Cyb5a Cyba Cyfip1 Cytip Dazap2 Ddx5 Dek Dennd5a Dnajc8 Dnajc9 Dock2 Dusp1 Dusp4 Ecm1 Edem1 Eef1a1 Eif4e3
Elovl5 Eno3 Ephx1 Fam107b Fam169b Fermt3 Fnta Fos Foxp3 Frmd6 Fyb1 Gbp3 Gbp6 Gbp7 Gdpd3 GIMAP3P Gimap4 Gimap7 Gimap8 Glrx Glud1 Gnai2 Gpr83 Gpx4 Gsta4
GVINP1 H2az1 Hacd3 Haus3 Hcls1 Hdac1 Heca Hectd1 Helz2 Hif1a Hint1 Hk1 Hnrnpll Hopx Icos Ifi209 Ift80 Igflr1 Ikzf2 Il2ra Il2rg Inpp4b Irf1 Isg20 Itga6
Itgae Itgb2 Itgb7 Itih5 Itm2b Itm2c Izumo1r Jpt1 Junb Kat2b Klhl6 Klrg1 Laptm5 Lclat1 Lgals1 Lrig1 Lrp10 Lrrc8c Lsp1 Ltb Ly6e M6pr Map1lc3b Mcl1 Mdfic
Mdh1 Mdh2 Mgst2 Mki67 Mppe1 Mtmr9 Myl6 Nmi Myo1g Ncf4 Ndfip1 Ndufa1 Ndufs1 Ndufv2 Nfkb1 Nfkbia Ngly1 Niban1 Nrn1 Nrp1 Nsmce1 Nt5e Oaz1 Oga P2ry10
Paip2 Park7 Parp9 Pfn1 Pgrmc1 Pigq Pim1 Pkm Plaat3 Plp2 Pnp Ppia Ppib Ppm1b Ppm1m Ppp1ca Prg4 Prkch Prr13 Psenen Psmc3 Ptger4 Ptma Ptp4a2 Ptprc
Ptprcap Rab8b Rabgap1l Rac1 Rac2 Rap1b Rbl2 Rbm3 Reep5 Reps1 Retreg1 Rgs1 Rgs10 Rhoh Rilpl2 Rpl27a Rplp1 Rps11 Rps15a Rps27a Rps29 Rps6ka1 Rps7 S100a10 S100a11
S100a4 S100a6 Samd9l Samhd1 Sar1b Saraf Sash3 Sdf2 Sdf4 Sell Selplg Sla Septin9 Sesn1 Sh2d1a Sh3bgrl Shisa5 Sigirr Sin3b Slc28a2 Slc2a3 Smc4 Smpdl3a Snx18 Snx2
Snx3 Spata13 Spcs2 Sptan1 Srgn Srsf5 St6gal1 St8sia4 Stat1 Sting1 Stk10 Swap70 Sytl2 Tank Tap2 Tapbp Tbc1d10c Tceal9 Tcp11l2 Tgfbr1 Tiam1 Tlr1 Tmem64 Tmsb10 Tmsb4x
Tnfrsf13b Tnfrsf18 Tnfrsf1b Tnfrsf4 Tnfrsf9 Tnip1 Lcp1 Tpm4 Tpr Tpt1 TRA Traf3ip3 Trim59 Tspan13 Tvp23b Txnip Ubald2 Ube2h Ubl3 Ubxn1 Upf3b Vamp8 Vasp Vcp Vim
Vps28 Wdr82 Wnk1 Xpo6

Down-regulated or lower (205):
Emg1, Anp32e, Gmfg, Rplp0, Tuba4a, Uchl3, Dapl1, Satb1, Gar1, Il18r1, Hspa8, Utp20, Rpl14, Rpl35a, Iglc2, Tcp1, Eif2s2, Snhg8, Rpl36, Ube2d3, Enc1, Tcf7, Tipin, Tgfbr2, Rpl18a,
Ddx39a, Eif3a, Id2, Ero1a, Snrpg, Dhx15, Cdk2ap1, Eif3g, Ppid, Slc20a1, Chchd2, Cct5, Fam78a, Il7r, Nop58, Mylip, Rpl38, Rpl23, Ttc13, C1qbp, Ctnnbl1, P4hb, Cacybp, Snhg1, Rpl22l1,
Morf4l2, Rpl18, Il21, Sptssa, Hnrnpa1, Rpl9, Hspa9, Nolc1, Hspa5, Lat, Tmem176b, Lef1, Eif5, Ppa1, Nucleolin, Cd74, Rps8, Emb, Hdac2, Rrs1, Dnaja1, Rsl1d1, Ltv1, Nme1, Ndufb5,
Hspa1b, Nudc, Ppm1g, Hspe1, Bccip, Cct6a, Mettl9, Ifng, Stt3b, Rps19, Hsdl1, Odc1, Thy1, Cyc1, Rrp15, Rpl37a, Snrpe, Cct2, Eif5a, Rpl36al, Pgam1, Srsf7, Ube2e1, Acsl5, Dennd2d,
Tmem9b, Rnf19a, Tmem71, Hspa1a, Chordc1, Rps21, Rpl3, Tsr1, Rpl11, Set, Rps24, Sgk1, Snrpb, Snrpa1, Tgfbr3, Eef1b2, Serbp1, Rpl12, Atp5pb, Cct7, Mars1, Npm1, Cycs, Hspd1, Selenop,
Mcm5, Snord47, Ikzf1, Rps12, Gcsh, Appl2, Rpl6, Pcna, Igfbp4, Tomm20, Icam2, Fbl, Tdrp, Als2cl, Hmgn1, Evi2b, Rps26, Ccnd2, Gnl2, Rnf167, Fau, Nop10, Rpl8, Rps25, Exosc7,
Paics, Jun, Cxcr6, Rpl21, Lyar, Arl4c, Ybx1, Ddx3x, Rps5, Ier2, Gramd1a, Tuba1a, Ran, Uba52, Qdpr, Ranbp1, Itm2a, Srm, Gnl3, NR1I4, Cct8, Rpl13a, Rbmxl1, Rpl7a, Nme2,
Rpl28, Dgka, Prpf19, Rpl35, Gtf2i, Pebp1, Ccr7, Rps13, Rpl41, Cd52, Rplp2, Aldoa, Eif2s1, Acp5, Nars1, Eif3i, Pde3b, Btla, Jchain, Hsp90aa1, Rps17, Ccnl1, Cbfb, Nop56, Hsph1,
Rflnb, Dkc1, Rpl10, Pou2af1, Timm23

Gene set: FOXP3 KNOCKIN MOUSE GSE2389 CREEDSID GENE 2950
Study: GSE2389
